FOXM1 KD HUMAN GSE2222 CREEDSID GENE 1733 DOWN
Homo sapiens, ChEA3 benchmark signatures

Content: genes that go down after a single transcription factor is knocked out, knocked down or overexpressed (GEO study)

Genes (286):
AARS1, ACTB, ACTN1, ADIPOR1, ADRM1, AFG3L2, AKR1C1, AKR1C2, AKR1C3, ALDH1A3, ANXA1, ANXA2P2, ANXA5, AP2M1, APEX1, ARCN1, ARL6IP1, ARL6IP5, ARPC3, ASPM, ATP1A1, ATP5F1E, ATP6V0D1, ATP6V1A, ATRAID,
B2M, B4GALT5, BABAM1, BCAP31, BEX3, BLVRB, BMI1, BZW1, BZW2, C2CD2, CANX, CAPZA1, CBR1, CBR3, CCNA2, CCNB1, CCNB2, CCT3, CCT4, CCT6A, CD59, CDC25B, CDC50B, CDKN3, CENPA,
CEP55, CFL1, CHCHD2, CHMP3, CKMT1A, CLNS1A, CMC2, CNIH1, COMMD3, COX7A2L, CYC1, DAD1, DAP, DBI, DCXR, DDIT4, DDX17, DHCR24, DHRS2, DIABLO, DLEU1, DNAJB1, DNAJB6, DR1, DYNLL1,
EEF1B2, EEF1G, EIF3CL, EIF3D, EIF4EBP1, ERP29, ESRP2, ETFB, F8A1, FOXM1, FTL, FXYD5, GABARAP, GARS1, GCLC, GCLM, GDI2, GNAS, GNG5, GNL3, GNPDA1, GORASP2, GPN1, GPSM2, GTF2H5,
H1-2, H2AC19, H2AZ1, H2BC12, H2BC12L, H3P6, HACD1, HADHB, HAX1, HDGF, HERPUD1, HINT1, HMGN4, HMOX1, HNRNPA1, HNRNPAB, HPCAL1, HSP90AA1, HSP90AB1, HSPA1A, HSPA1B, HSPH1, IARS1, IER3, INHBB,
ITFG1, ITGB6, JPT2, KARS1, KBTBD2, KDELR2, KIF14, KIF20A, LPCAT1, LSM4, LYPLA1, M6PR, MAGEA2B, MAGEA3, MAGEA6, MAGED1, MBTPS1, MEA1, MGST3, MIF, MMADHC, MORF4L2, MRPL15, MRPL49, MT1E,
MT1F, MT1G, MT1H, MT1X, MT2A, MTCH1, MYL9, NAMPT, NBPF10, NDEL1, NDRG1, NDUFA1, NDUFC1, NEK2, NELFB, NFE2L2, NHERF1, NIT2, NONO, NOP10, NOP53, NQO1, NUCLEOLIN, OIP5, OPN3,
PABPC4, PGD, PGM1, PGRMC1, PNN, POLD2, POLE3, POLR2E, POLR2G, PPCS, PRDX1, PSMA1, PSMA7, PSMC5, PSMD13, PSMD14, PSMD6, PSME1, PTBP1, PTTG1, PTTG1IP, RAB13, RBM47, RBMS1, RDX,
REXO2, RHOC, RHOD, RNF4, RNH1, RPL12, RPL13, RPL13AP6, RPL19, RPL23, RPL3, RPL30, RPL34, RPL4, RPL6, RPL7A, RPL9, RPLP0P6, RPLP1, RPN2, RPS17, RPS18, RPS24, RPS28, RPS29,
RPS3, S100A10, S100A11, SCAND1, SEC61B, SEL1L3, SELENOT, SELENOW, SEPTIN2, SEPTIN9, SERPINE1, SERPINE2, SET, SFN, SFXN1, SHC1, SLC25A24, SLC7A11, SNAPC5, SNRPG, SPATS2L, SPCS1, SSR2, SSR4, STIP1,
STUB1, TACSTD2, TMA7, TMED10, TMED2, TMEM258, TMEM45A, TMEM59, TNFRSF1A, TP53I3, TPD52L1, TPD52L2, TPI1, TPT1, TPX2, TRIM16, TRMT112, TSC22D3, UBC, UCHL3, UFC1, UGT1A10, UGT1A4, UQCRFS1, UQCRQ,
VAPA, VGLL1, VTI1B, WWC1, YARS1, YBX1, YWHAB, ZC3H15, ZDHHC7, ZNF146, ZNF706
